Organism: Homo sapiens
Source: Enrichr library RNAseq Automatic GEO Signatures Human
Set type: genes differentially expressed between conditions of a GEO RNA-seq study

Up-regulated or higher (250):
AAMP, ABCB6, ABCG2, ABHD4, ABR, ABTB3, AC005336.4, AC068279.3, AC112229.1, ACSS1, ADCY5, ADD2, ADGRL2, AFAP1L2, AGR2, AKR1B10, AKR1C1, AKR1C2, AKR1C3, ALDH3A1, AMOTL1, ANKRD30A, ANKS4B, ANXA1, APOC1,
AR, ARAP3, ARL4C, ARRB2, ARSI, ASB1, ATG16L1, B3GNT3, B4GALT4, BAMBI, BCAS1, BICDL1, BMP7, C12orf75, C2orf72, C6orf141, CA12, CACNA1H, CAD, CALB2, CAMKK1, CAPG, CAVIN2, CBX2, CCND1,
CCNJL, CCT7, CDH17, CDR2L, CEACAM6, CEMIP, CES1, CGREF1, CIDEC, COBL, CPLX2, CST1, CXXC5, CYP4F11, CYP4F3, DDC, DGKD, DOK4, DTYMK, EGLN3, EHD3, EPB41L1, EPHA2, EPHB3, ERLN,
EZR, F2RL2, FADS2, FAM156B, FCGBP, FGFR4, FKBP1B, FLNB, FOXA2, FTL, FXYD2, G6PD, GAL3ST1, GALNT14, GAREM2, GLB1L2, GLDC, GPC1, GPR39, GPX2, GPX3, GRB10, GSR, HGD, HHIPL2,
HIPK2, HJURP, HMGA1, HNF1A, HNF4A, HOXB6, HOXB8, HOXB9, HR, HSPD1, HSPE1, ID2, IGFBP2, IGFBP6, IGSF11, INA, INAVA, INHBB, INKA2, ITIH2, ITIH5, JCAD, KCNJ12, KHK, KIF3C,
KLF2, KRT18, KRT4, KRT8, LAD1, LGR6, LRATD2, MALL, MARCKSL1, MATN2, MGLL, MIR9-1HG, MLPH, MPRIP, MST1R, MUC5AC, MYEOV, MYH10, MYH14, MYO18A, MYO1D, MYRF, NHERF1, NLRP2, NOTCH3,
NPAS2, NPNT, NPY4R, NPY4R2, NQO1, NR0B1, NTRK3, NUCLEOLIN, OLFML3, OSGIN1, OTUB2, P2RY2, PCDHB5, PDE1C, PDE4A, PGD, PHLDA2, PKDCC, PLCE1, PPFIBP2, PPL, PRDX1, PYCARD, RAB15, RAB37,
RALB, RAP1GAP, RASGEF1A, RHOD, RNF43, ROR2, RP11-162P23.2, RP11-298I3.5, RP11-443P15.2, RP5-864K19.6, RSPO3, RTN4RL1, RTN4RL2, SCEL, SCN9A, SDC1, SGCD, SH3PXD2A, SIRPA, SLC10A4, SLC16A3, SLC17A3, SLC3A1, SLC40A1, SLC67A1-AS,
SLC7A7, SLC9A2, SLPI, SMAD6, SNRNP200, SORBS3, SP9, SPDEF, SPINT2, SPTAN1, SRC, SRXN1, ST6GAL2, STEAP3, STK26, STMN3, SYT13, SYT6, TBC1D8, TBXAS1, TFCP2L1, TM4SF4, TMEM185B, TMEM37, TMEM92,
TMEM98, TNS2, TP53I11, TRIM16L, TRNP1, TSPAN15, TSPAN7, TTLL4, TTLL6, TUBB2A, UNC13A, UNC13D, USP40, VAMP8, XAGE1A, XAGE1B, XYLT1, ZFP36L2, ZFP82, ZNF185, ZNF331, ZNF514, ZNF544, ZNF700, ZNF703

Down-regulated or lower (250):
FGA, S100A9, TMEM47, CDCP1, BMPER, INPP4B, TBC1D2, GJA1, SHISAL1, C1QTNF1, SACK1A, MYOCD, CDK6, BMP2, CHL1, TRANK1, ARHGAP18, DIRAS3, FSTL1, RASSF10, MAPK4, B3GNT5, SDK1, TFPI2, COL16A1,
XKRX, FBLN1, LAMA3, TLR4, SLFN11, PSMB8, METRNL, SPP1, GFPT2, IKZF2, ITGBL1, LPCAT1, PAM, VCAN, COL12A1, FST, SMOC1, CXCL5, C1R, PADI3, NR5A2, UGT1A9, ADARB1, ATF3, SMAD2,
DCLK1, CDKN1A, TGM2, ANPEP, WLS, PLCG2, HSDL2, KCNJ16, UNC5D, ROBO1, KCNMA1, ADGRG2, ADGRG1, ANO3, TWIST1, IFI16, NPC1, IRAK2, PXDN, COL4A1, FBN2, C1S, ANXA10, TNC, TLL1,
DNAJC12, SLC6A15, PLIN2, CDH2, CXCR5, PHLDA1, PDE7B, C1orf21, TNFAIP3, DDX60L, GBP2, ADAM12, PDP1, PGM2L1, TGFBI, PLIN4, OLR1, CPVL, LIMCH1, MMP16, ALDH1L2, COL4A6, ICAM1, C3, STC1,
PALMD, BCHE, LTBP2, HLA-B, USH1C, LGALS3BP, EPHA5, CPT1C, FBN1, MECOM, CCN4, RRAD, COL5A2, CXCL2, CD55, RFTN1, RIMKLB, NIBAN1, SEMA3A, IL20RB, AKAP12, CFB, FHOD3, PPARGC1A, NLGN4Y,
COL4A5, OR51E2, DNER, SCARA5, TRIM31, SLC2A3, HSPA2, NLGN1, CLMP, EFNA1, RP11-407N17.3, CDK14, GUCY1A2, MCC, RAET1G, GPR37, OR51E1, CAT, RHOB, CTC-435M10.3, INSYN2B, TENM2, LGSN, FOXC1, NID2,
ZC4H2, PTP4A1, UBXN10, LIMA1, CXCL1, CPM, ANXA8, HAS3, LAMA4, CCL2, SOD2, GLIPR1, PORCN, CFH, BP-21264C1.1, MAN1A1, GASK1B, DUSP1, GABARAPL1, KBTBD11-OT1, CCN5, CADPS2, MT2A, CSMD3, ARRDC3,
ACO1, P4HA3, SVEP1, MAP2, UGT8, COL4A3, PTPRD, CYP1B1, PDK4, TRIM29, ANKRD29, TUSC1, TCIM, RARRES1, FGB, SAMD11, ITPRIP, SPTSSA, IL6, PTPRE, DIO2, EDIL3, GRIK2, PI4K2B, PCDH7,
CASP4, TENM3, PCSK1, H4C1, PTGS2, ASS1, EFEMP1, GBP3, SLC16A6, IL15, FOXF2, ALPK2, SERINC2, MUC5B, NCAM1, FGL1, BMP5, DPYD, UGT1A6, ASB4, GPRIN3, RP11-561B11.2, COXFA4L3, AP000769.1, RAB20,
SLC16A7, FSTL4, PARP8, CXCL8, IGFBP3, SYT1, CRISPLD1, GBP1, CAMK1D, ANK2, SNTB1, SPDYE6, SUSD2, HAS2, MUC13, DOCK4, KATNAL2, GABRA5, NNMT, COL5A1, CADM1, DTWD1, ISM1, ARHGEF5, COL4A2

Gene list: Thymidylate Synthase Phenotypes Epithelial-To-Mesenchymal GSE148589 3
Study: GSE148589
